Gene list: BRD-K70792160_Akt inhibitor X_HCC515_24.0_h_24.0_um
Species: Homo sapiens
Database: Harmonizome dataset LINCS L1000 CMAP Signatures of Differentially Expressed Genes for Small Molecules
Set type: small molecule perturbation
Association: gene-small molecule associations by differential expression of gene following small molecule perturbation
Measurement: gene expression by L1000 assay

Increased expression (13):
- INSIG1 (insulin induced gene 1)
- FDFT1 (farnesyl-diphosphate farnesyltransferase 1)
- TIMM22 (translocase of inner mitochondrial membrane 22)
- MLPH (melanophilin)
- SCGB2A2 (secretoglobin family 2A member 2)
- CA12 (carbonic anhydrase 12)
- HMGCR (3-hydroxy-3-methylglutaryl-CoA reductase)
- SCD (stearoyl-CoA desaturase)
- CYP51A1 (cytochrome P450 family 51 subfamily A member 1)
- TFPI (tissue factor pathway inhibitor)
- CAST (calpastatin)
- MTSS1 (MTSS I-BAR domain containing 1)
- DHCR24 (24-dehydrocholesterol reductase)

Decreased expression (7):
- IGFBP3 (insulin like growth factor binding protein 3)
- 1060P11.3
- COL14A1 (collagen type XIV alpha 1 chain)
- PRDX2 (peroxiredoxin 2)
- TSPAN13 (tetraspanin 13)
- RBP1 (retinol binding protein 1)
- EFEMP1 (EGF-like fibulin extracellular matrix protein 1)
